suprofen-3005
Homo sapiens, Harmonizome dataset CMAP Signatures of Differentially Expressed Genes for Small Molecules

Set type: small molecule perturbation
Association: gene-small molecule associations by differential expression of gene following small molecule perturbation
Measurement: gene expression by microarray

Increased expression (96):
- TRPC7 (transient receptor potential cation channel subfamily C member 7)
- MDK (midkine)
- MED14 (mediator complex subunit 14)
- POMT2 (protein O-mannosyltransferase 2)
- CDHR5 (cadherin related family member 5)
- SNPH (syntaphilin)
- CAV2 (caveolin 2)
- HES1 (hes family bHLH transcription factor 1)
- SCAND2P (SCAN domain containing 2 pseudogene)
- ITM2A (integral membrane protein 2A)
- MECOM (MDS1 and EVI1 complex locus)
- NTRK2 (neurotrophic receptor tyrosine kinase 2)
- SHANK2 (SH3 and multiple ankyrin repeat domains 2)
- DUSP4 (dual specificity phosphatase 4)
- CTRC (chymotrypsin C)
- EXOG (exo/endonuclease G)
- TNFRSF9 (TNF receptor superfamily member 9)
- BMP8B (bone morphogenetic protein 8b)
- CCL24 (C-C motif chemokine ligand 24)
- HIF3A (hypoxia inducible factor 3 subunit alpha)
- KHDRBS3 (KH RNA binding domain containing, signal transduction associated 3)
- PTGDR2 (prostaglandin D2 receptor 2)
- ARHGAP35 (Rho GTPase activating protein 35)
- GJA8 (gap junction protein alpha 8)
- DCX (doublecortin)
- ARMC9 (armadillo repeat containing 9)
- SPSB1 (splA/ryanodine receptor domain and SOCS box containing 1)
- AZGP1 (alpha-2-glycoprotein 1, zinc-binding)
- HOXB1 (homeobox B1)
- SCIN (scinderin)
- PAX5 (paired box 5)
- CD8B (CD8 subunit beta)
- CYFIP2 (cytoplasmic FMR1 interacting protein 2)
- LILRA6 (leukocyte immunoglobulin like receptor A6)
- SLC5A2 (solute carrier family 5 member 2)
- PBX2 (PBX homeobox 2)
- PACRG (parkin coregulated)
- ARTN (artemin)
- STK3 (serine/threonine kinase 3)
- HPGD (15-hydroxyprostaglandin dehydrogenase)
- DDAH2 (DDAH family member 2, ADMA-independent)
- SLC12A8 (solute carrier family 12 member 8)
- DSTYK (dual serine/threonine and tyrosine protein kinase)
- MYL10 (myosin light chain 10)
- PIERCE1 (piercer of microtubule wall 1)
- CD7 (CD7 molecule)
- PPP4R3B (protein phosphatase 4 regulatory subunit 3B)
- PAIP2B (poly(A) binding protein interacting protein 2B)
- PPP1R3A (protein phosphatase 1 regulatory subunit 3A)
- AQP9 (aquaporin 9)
- DGKI (diacylglycerol kinase iota)
- PPP2R2B (protein phosphatase 2 regulatory subunit Bbeta)
- TMEM63A (transmembrane protein 63A)
- ZNF442 (zinc finger protein 442)
- SGPL1 (sphingosine-1-phosphate lyase 1)
- AGBL3 (AGBL carboxypeptidase 3)
- ALDH5A1 (aldehyde dehydrogenase 5 family member A1)
- OCM2 (oncomodulin 2)
- OSBPL10 (oxysterol binding protein like 10)
- S1PR2 (sphingosine-1-phosphate receptor 2)
- NOP16 (NOP16 nucleolar protein)
- APOBEC1 (apolipoprotein B mRNA editing enzyme catalytic subunit 1)
- ATP10B (ATPase phospholipid transporting 10B (putative))
- TMPRSS2 (transmembrane serine protease 2)
- CRAT (carnitine O-acetyltransferase)
- LINC03124 (long independently transcribed non-coding RNA 3124)
- ITPR2 (inositol 1,4,5-trisphosphate receptor type 2)
- FLVCR2 (FLVCR choline and putative heme transporter 2)
- PEG10 (paternally expressed 10)
- TKTL1 (transketolase like 1)
- INF2 (inverted formin 2)
- ERAP1 (endoplasmic reticulum aminopeptidase 1)
- CACNA1G (calcium voltage-gated channel subunit alpha1 G)
- COL1A1 (collagen type I alpha 1 chain)
- EIF1AY (eukaryotic translation initiation factor 1A Y-linked)
- ATP2B3 (ATPase plasma membrane Ca2+ transporting 3)
- PTGER3 (prostaglandin E receptor 3)
- TAAR3P (trace amine associated receptor 3, pseudogene)
- GAD2 (glutamate decarboxylase 2)
- FN1 (fibronectin 1)
- TGFBR3 (transforming growth factor beta receptor 3)
- SEMA6A (semaphorin 6A)
- NEU3 (neuraminidase 3)
- AKAP6 (A-kinase anchoring protein 6)
- ADIRF (adipogenesis regulatory factor)
- AFDN (afadin, adherens junction formation factor)
- RCVRN (recoverin)
- LAMP1 (lysosome associated membrane protein 1)
- H2BC4 (H2B clustered histone 4)
- ARAP1 (ArfGAP with RhoGAP domain, ankyrin repeat and PH domain 1)
- CHGB (chromogranin B)
- ANG (angiogenin)
- TUBA4B (tubulin alpha 4b)
- KCNA5 (potassium voltage-gated channel subfamily A member 5)
- CFTR (CF transmembrane conductance regulator)
- RASAL1 (RAS protein activator like 1)

Decreased expression (99):
ABCC2, ABL2, ADA2, ADGB, ADGRE3, APBB1IP, ARMC6, ASGR2, ATAT1, BHMT2, BOLA1, BTF3P11, C1QTNF3, CCDC33, CCDC85C, CDK6, CDKN2D, CELP, CHST4, CILK1, COPG2IT1, CPAP, CPNE7, CYP17A1, DHRS11,
DNAL4, DSPP, ELOA2, EYA3, FBXL7, FHOD1, FOXN2, FRMPD1, GAREM1, GBP2, GPR35, HOXA2, HOXC10, IBSP, IL11RA, INO80D, JHY, JPH3, KANSL1L, KHDRBS2, LAD1, LINC00260, LOC100286895, LTA, LTB,
LY6D, LZTR1, METRN, MMP9, MRAS, MUC6, MYH4, NINJ2, NNAT, NPPB, PADI2, PCDH12, PDK4, PECR, PFN2, PIP, PLA2G3, PMP22, RAB40A, RBFOX1, RIN1, RWDD2A, S1PR4, SCD5, SCRT1,
SIGLEC15, SIRT2, SIT1, SLC16A4, SLC16A6, SMPD2, SNAI1, SRPX, STAG3L4, TBXAS1, TIMP2, TMEM120B, TMEM140, TMEM209, TMEM268, TOM1, TOR4A, TRAPPC14, ZNF10, ZNF155, ZNF177, ZNF408, ZNF787, ZNF862
